# POLR2D

Organism: Homo sapiens
Source: Harmonizome dataset LINCS L1000 CMAP CRISPR Knockout Consensus Signatures
Set type: gene perturbation
Association: gene-gene associations by differential expression of gene A following perturbation of gene B
Measurement: gene expression by L1000 assay

polymerase (RNA) II (DNA directed) polypeptide D. This gene encodes the fourth largest subunit of RNA polymerase II, the polymerase responsible for synthesizing messenger RNA in eukaryotes. In yeast, this polymerase subunit is associated with the polymerase under suboptimal growth conditions and may have a stress protective role. A sequence for a ribosomal pseudogene is contained within the 3' untranslated region of the transcript from this gene. [provided by RefSeq, Jul 2008] (NCBI Entrez Gene Database, 5433)

Increased expression (248):
IL1B, CD55, CDKN1A, SPP1, S100A8, G0S2, PHLDA1, IL1RN, MMP12, CXCL8, H2BC12, CEMIP2, CXCL1, ZNF586, RGCC, SCGB2A2, S100A9, PLAUR, THBD, ATP6V1D, CLEC2B, MMP9, SDC2, SERPINA1, ARHGAP25,
SPRY4, HSPA1A, SERPINB5, ADM, KRT18, FN1, TFRC, EMP1, CXCL2, SLC39A14, ELL2, SLC38A1, PLEK2, TM4SF1, STC1, VNN1, H2AC6, ANXA5, PMAIP1, DUSP6, SLCO4A1, CREM, ANPEP, HBEGF, H1-2,
OLFML2A, ITGA6, ACSL1, ACOT7, CCN2, MAPKAPK2, ODC1, FNDC3B, BCL2A1, NCF2, MAGEA3, REEP5, TIMP3, SLC39A8, STK10, CLTB, RBPJ, APBB2, CCL4, ATF3, PODXL, HSPA5, SLC2A3, ADGRE5, HPCAL1,
ADGRF5, SLC31A2, RCBTB2, OLR1, KRT14, RNF128, AQP9, SRGN, CALML3, GNA11, CXCL3, PHACTR2, PERP, ITM2A, RGS16, TIMP2, TBC1D1, ACTN4, TNS3, H2BC5, C5AR1, CD44, COL4A1, CA12, HSPA4L,
CD93, LAMB3, CHST11, RRBP1, PEG10, YME1L1, CYP27B1, DSG2, CEACAM1, LCP1, AZGP1, SERPINE1, PDZD2, MT1X, MIR22HG, DOCK9, CD59, S100A11, CDA, COL15A1, ATF6, TATDN2, ERBB3, ADAM10, ID3,
BIRC3, CCL20, LRRFIP1, HMGA2, IL1A, BRD2, MAPRE1, MYO1B, ALOX5AP, CDCP1, INAVA, IL11, GPRC5A, COG7, INHBA, TGFBI, LOXL2, UTP3, ECM1, CPM, EPHA2, SLC43A3, DYSF, FCGR3B, NR4A3,
ELOC, CXCL5, DUSP5, ORM1, TMEM158, PCSK6, LRP4, APOLD1, ALAS1, NEU1, FAR2, PSMD5, MT1H, MMP1, RPS6KA3, MT2A, MLLT11, EVI2A, MCL1, PLVAP, LIMCH1, PGAM1, RCAN1, PELI1, A2M,
ARCN1, HP, TPM4, ADGRE2, GNA13, PSMD12, LIF, SPTAN1, WWC3, MFSD12, MAP7, GNA15, MICB, S100A2, TXN, PHLDA2, IVNS1ABP, CD34, ENOPH1, SELENOT, OSBPL10, TAP1, DNAJA1, GMFG, COBL,
TUBB2A, NPC1, RHCG, KRT81, PI3, H2BC9, PALLD, FCER1G, DENND1B, ST3GAL1, GLIPR1, PRDX1, CNPY3, FLT1, MECOM, RAB1A, GABPB1, SRF, ASAP2, FCGR2A, DSTN, WDR26, USP10, RAB5IF, LEPROTL1,
TPPP3, PTPRC, DSP, VEGFA, BCL3, TNFAIP3, STAM, RUNX3, SPATS2L, PLIN3, CD14, PMP22, PPP6C, WAPL, MT1G, PRPF4, TEX10, SUSD6, STOM, COL9A3, RIPK1, CTSL, PLAU

Decreased expression (249):
VCAM1, C7, MDK, WASHC4, PFKL, TCEA2, EEF1A2, RPS5, ABCA8, COLEC12, EFEMP1, GPX4, ALCAM, PGLS, CXCL14, CST3, IMPDH2, MAGED1, STEAP1, ADH1B, BEX1, LEPR, CFD, GULP1, EIF5A,
CXCL12, SERPINF1, PENK, CCL15, TST, TSPYL5, SPOCK1, PAN2, NME4, HSD17B11, AUTS2, HADHA, PEX11A, BNIP3L, MPST, LTBP2, LANCL1, DMAC2L, GJA1, MOXD1, KRT19, TCTN1, TXNDC9, DKK1, CHEK2,
IFI35, SPAG4, NPY1R, GSTK1, PLTP, RPL36, MEIS2, CYBA, MYLK, ABCC3, TRIM22, NIPSNAP2, MS4A6A, ITGB4, C1R, CCNG1, PYCARD, ATP5MC2, HMMR, PHYH, VTCN1, SLC4A4, RAB40B, PTGIS, PNMA2,
STMN2, SNCA, DOK5, TP53TG1, THYN1, CASP2, SLC15A2, LY86, SYT1, GATD3, CBS, DDIT4, PCP4, IRS2, SRPX, DPYSL2, RNASET2, MGP, GSTZ1, EPRS1, SLC3A1, TPD52L1, FLOT2, CBX3, WASF1,
ANXA4, CDC42EP4, LTF, GCA, DNM1, AKAP7, AKR1B10, RARRES1, ZDHHC4, MAN2B1, MYBPC1, STAT1, PSIP1, PCMTD2, PCGF2, C1RL, CRTAP, OLFML3, CEP57, RPL29, NOP53, B9D1, PDGFRA, SIAH2, EIF3F,
SNHG32, RGS4, RHOBTB1, HAUS4, SRPX2, HNMT, H1-10, DEPTOR, TSPAN8, MRPS33, CARMIL1, GSTT1, TMEM106B, PYCR1, CEP15, CAPN1, LY6E, GSAP, CRYM, IGBP1, EDN1, PLAAT4, FKBP1B, LSM2, LPAR1,
AGR2, RBM3, TMOD1, MRPS16, GOLPH3L, GPNMB, NME3, MYH10, NAP1L3, FHIT, MFAP4, SLC16A4, SLC2A10, KYAT3, IL1R1, DCLK1, PRUNE2, ARF5, SNAP25, GSTA4, SNX6, SPAG16, CBR4, ZNF217, PLN,
DPYD, SH3YL1, NTS, CTSK, FAHD2A, NPY, STX16, MSLN, PRKAR2B, APEH, CDT1, STIMATE, C14orf132, C1S, ISL1, SFTPA2, RELN, SRC, ADRA2A, MRTFB, RPS14P3, INTS3, CP, LUM, SPATA20,
MS4A1, PKIG, APPBP2, ABCC4, MMP2, PXMP2, CYCS, TIMM9, WASHC3, PCK2, RPL10, HLA-DMB, CDK5RAP3, SCD5, AGA, HSPB7, ACSM3, TCL1B, IGFBP3, NUDT11, UGT2B15, EIF1AY, FLNB, MZT2A, RPL13A,
LAMP5, ENGASE, PIR, RAP1GAP, TMEM47, MAP2K2, NIPSNAP1, PLGRKT, WDR13, MPI, MFF, UGCG, MCUB, LTBP1, SLC38A10, PIK3R1, DLK1, IRS1, ALG13, VAV3, PRAF2, H2AC25, SLIT2, ZNHIT3

Link: https://ncbi.nlm.nih.gov/gene/5433
